Organism: Homo sapiens
Source: Enrichr library LINCS L1000 Chem Pert
Set type: genes differentially expressed after treatment with a drug or compound
Resource: https://clue.io/

Up-regulated or higher (37):
- ADRA2B (adrenoceptor alpha 2B)
- CACNB1 (calcium voltage-gated channel auxiliary subunit beta 1)
- FAM234B (family with sequence similarity 234 member B)
- CTRB2 (chymotrypsinogen B2)
- GREM2 (gremlin 2, DAN family BMP antagonist)
- CLDN15 (claudin 15)
- DPY19L2P2 (DPY19L2 pseudogene 2)
- ITGAE (integrin subunit alpha E)
- ADH5 (alcohol dehydrogenase 5 (class III), chi polypeptide)
- B3GALT1 (beta-1,3-galactosyltransferase 1)
- DMWD (DM1 locus, WD repeat containing)
- MAP2K7 (mitogen-activated protein kinase kinase 7)
- APBA1 (amyloid beta precursor protein binding family A member 1)
- EPOR (erythropoietin receptor)
- APEH (acylaminoacyl-peptide hydrolase)
- ATXN7L1 (ataxin 7 like 1)
- PRKCI (protein kinase C iota)
- PROS1 (protein S)
- KNOP1 (lysine rich nucleolar protein 1)
- SNCA (synuclein alpha)
- CCL25 (C-C motif chemokine ligand 25)
- COX7B (cytochrome c oxidase subunit 7B)
- CPSF7 (cleavage and polyadenylation specific factor 7)
- ASRGL1 (asparaginase and isoaspartyl peptidase 1)
- CBL (Cbl proto-oncogene)
- CALY (calcyon neuron specific vesicular protein)
- ESR1 (estrogen receptor 1)
- CMAS (cytidine monophosphate N-acetylneuraminic acid synthetase)
- RRP8 (ribosomal RNA processing 8)
- AMOT (angiomotin)
- ADRA2A (adrenoceptor alpha 2A)
- SLC27A3 (solute carrier family 27 member 3)
- STK10 (serine/threonine kinase 10)
- DYNC2LI1 (dynein cytoplasmic 2 light intermediate chain 1)
- USP14 (ubiquitin specific peptidase 14)
- NR3C1 (nuclear receptor subfamily 3 group C member 1)
- C2CD5 (C2 calcium dependent domain containing 5)

Down-regulated or lower (15):
CNOT4, EIF2B3, PREPL, EFCAB11, PARD3, AAK1, ZNHIT3, CR2, INSIG1, MARS1, BABAM2, PIK3R3, LHCGR, EPAS1, WASHC3

Gene list: CPC010 MCF7 24H-jas07 009-10.0
